Organism: Homo sapiens
Source: BioGRID ORCS
Library: Avana (CRISPRn, knockout, Cas9)
Format: Pool, negative selection
Genes scored: 17670
Analysis: CERES
Hit criterion: Score.2 (FDR) < 0.05
Study: Meyers RM (2017), PMID 29083409

Hits (2128):
RAN POLR2L GINS2 SS18L2 BUB3 YARS1 SF3A1 DBR1 EEF2 AIRIM VCP PSMA6 NCBP2 DYNLRB1 PSMB3 PSMD14 TBC1D3C CCT3 PSMB5 EIF2S1 LTO1 PSMA2 UTP15 PSMA1 MAK16
SBDS RPL12 HNRNPK CCT4 SPC24 MYC SMU1 WEE1 CHAF1B NARS1 SARS1 KIF11 ESPL1 KPNB1 WDR82 SF1 RPL23 LSM2 CDC45 POLR1C RFC2 POLR2E ANKLE2 COPB1 VPS25
AARS1 RPL37 PSMA5 POLR3A SNRNP200 UTP4 PSMA4 CHEK1 LUC7L3 RPL18 PRPF19 RPS20 PAFAH1B1 TRNT1 DPAGT1 CDK7 RCC1 RPS6 RBM22 SF3B4 GINS1 PDRG1 PELP1 FARSB PCNA
SNRPD1 RUVBL1 DDX49 COPA RPS13 RNPC3 EIF3B SFPQ GGPS1 TXNL4A PSMD7 TCP1 TARS1 WDR43 CDC16 EIF4A1 PSMD4 CCT2 XAB2 RRM2 RPL10A CPSF1 THAP1 RNGTT PSMB6
ATP6V1B2 RACK1 BUD23 SNRPF PLK1 PSMD6 DDB1 TRMT112 UBL5 POLD3 PHF5A RPP21 INTS3 ISCU KARS1 WDR5 CDK1 GEMIN5 TUBG1 SEC13 OSGEP PSMA3 ETF1 RABGGTA RPS16
RPL9 ARL2 DHX37 TSR1 PSMB4 NUF2 RPS29 XRCC6 QARS1 CIAO1 CDC5L ORC6 RPLP2 ANAPC11 SCAP SNRPB FAU PRELID1 DTL POLR3H SNRPA1 RPLP0 BIRC5 RPL32 LYRM4
SNRPG SAE1 RFC3 SF3B3 ATP6V0C ECT2 POLR2D DDX56 EIF4A3 CDC123 TRIAP1 NEDD8 RPL7 INTS11 NEDD1 RPS9 SLU7 RRP12 BRF2 RPL3 CDC27 PSMG4 CENPN RPS17 EIF5
COPG1 TIMELESS XPO1 DHX8 COPB2 NCAPG PRC1 EIF3D DDX55 HSPA9 RPL8 RPL27 CTCF UBTF POLR3K TIMM10 EIF3CL SACM1L NIP7 SEC61A1 EIF3A POLR2I DHX33 XRN2 CDC23
POLR2J POLR2B SRSF3 WDR77 COPS3 RPA1 RACGAP1 NUDT21 RAD21 RPL27A CPSF4 PFDN2 MTBP PWP2 MIS18A DONSON SNW1 DDX10 HARS1 GTF2A2 MMS22L DNAJC17 MED30 PAK1IP1 TAF1C
RPL37A RPL5 SRSF7 MTOR ZPR1 RBM14 DHDDS POLR2A RPS11 EIF3G CHERP YKT6 MED11 SMC2 WDR18 NOL10 KIF23 SNRNP25 GTF2B U2AF1 ZMAT2 PRPF31 HEATR1 CWC22 SNAPC2
LRR1 ALG2 WDR12 RPS15A CAPZB RPS8 POP5 PRELID3B CIAO3 NAA50 PSMD3 YJU2 SLC39A7 SRSF2 PRIM1 PPP2R1A RABGGTB RBBP5 TXN SRP54 DDX41 DUT SF3B5 POLR2C ATP1A1
PRPF38A SOD1 CKAP5 ATP6V1F NUP133 SOD2 RAE1 DDX54 NOP16 MARS1 POLR1B POLR1A ALG1 MTREX CDC20 BUB1B RUVBL2 IPO7 GTPBP4 ACTL6A MMS19 CIAO2B RPL24 ERH MCM5
NELFB BUD31 INTS6 TOMM22 PRPF8 CHMP6 HAUS5 RPL4 RSL24D1 CFAP298 NOP56 THOC7 DCTN5 GARS1 SF3A3 RPL31 PUF60 POLE SNAPC5 TONSL SNRPE CSTF1 ATP2A2 IARS1 ANAPC2
METTL16 NUP85 RRS1 AURKA SNRPD2 GPN2 SSU72 ARIH1 SNRNP35 GUK1 ALG11 CSNK2B CLTC TPX2 AURKB ELOB ISY1 CLP1 RPL26 GPN1 RPL18A ELP6 WDR55 RBM8A POLR2G
SRSF1 RRM1 HNRNPH1 RPS14 PPP2CA NUP93 SF3A2 ATP6V1G1 RPL11 UFD1 DNM2 PPP6C SNAPC3 POLR3F HYOU1 URB1 EIF1AD SDE2 SNAPC1 IMP4 CARS1 RPL19 WBP11 POLR3B NFS1
ALDOA RPS19 DYNC1I2 COPZ1 NUTF2 PSMD13 CDAN1 NIFK MCM6 MED8 ATP6V1A PCBP2 SNU13 SUPT6H EIF3E SBNO1 BYSL PTPA COPS6 SPOUT1 CPSF2 IK RPA3 CDCA8 CDK9
BCL2L1 PPP1R8 LSM7 NOP58 GEMIN6 PPWD1 RBM25 MCM2 RPL14 PTPN23 RBM39 SNRPD3 ATP6V0B ACTR6 ECD RPL17 SMC3 CDC7 PDCD11 CCT5 ZMAT5 PRMT5 TAMM41 MCM4 SGO1
RFT1 COPS5 RSL1D1 LSM6 HAUS1 CENPW UFM1 EIF3I MNAT1 CHD4 CENATAC RPN1 INTS1 OIP5 VARS1 TRRAP CDC6 RPF2 CRNKL1 INTS9 DPH3 WARS1 HNRNPM SASS6 KIN
RPP40 NCAPD3 TBCB DCTN6 TOP3A COPS8 PABPN1 CRCP ESS2 NACA ABCE1 TAF6 NUP43 CFLAR PSMD11 DDX47 MFAP1 TMA16 ARCN1 U2AF2 UBR4 SMN2 UPF2 HAUS6 DYNC1H1
FBL SAP30BP TOE1 IMP3 NOP2 TOP2A KANSL3 SRBD1 UBE2I TANGO6 RBMXL1 TRAPPC3 NOC3L SMC4 LSM3 POLE2 TUBGCP2 EXOSC5 YARS2 SENP6 NSA2 TUBB HINFP RPS3 EBNA1BP2
POLR1E SCFD1 PPP4C PSMD1 USPL1 TUT1 PSMG3 EXOSC8 TOPBP1 LSM4 SNRPC BMS1 ACSL3 PSMC3 GINS4 RMP64 NOL6 PSMA7 NOC4L NMD3 LSM8 ELP3 RPL35 SF3B2 WDR74
TRAPPC1 PRPF38B NOP10 ILF3 WDHD1 ACTR2 CTR9 TAF2 POLA2 EIF2B2 CCNA2 NCAPH2 AQP7 VMA22 LETM1 SYF2 TUBGCP4 SPC25 ELP5 PFDN6 DAD1 AHCTF1 BRD4 PPIE PRPF6
RPAIN AK6 PIK3C3 PSMB2 INCENP DHX15 PDCD2 CDC37 LSG1 SLC7A6OS NCBP1 PHB2 PAM16 HNRNPC COPS4 CSE1L PLK4 USP36 POLR2K EPRS1 RPS25 UBA2 CHAF1A TTC27 PSMB7
CLNS1A TBCA TINF2 NAA15 PKMYT1 DHX9 SART3 H3C15 ARMC7 POLR1F SSRP1 EIF2B3 TBC1D3H LONP1 CCT8 RPL38 GRPEL1 MED4 WDR75 TBCD ZNHIT2 RTF2 RAD9A ZBTB11 GRWD1
RPTOR XPO5 MBTPS1 SUPV3L1 ROMO1 GTF2E2 RFC5 AQR ATR CDIPT RPA2 SUPT16H NOL9 CHCHD4 NCAPG2 PFN1 CTNNBL1 KRABD5 BANF1 METTL14 RRP7A GSPT1 DMAP1 RAD17 CDC42
INTS5 PPAN HSPA5 TAF10 MASTL TAF5 SUPT5H CHMP2A VIRMA BRIX1 NRDE2 RPS27A CCT6A SEH1L SAP18 PPP1R12A IARS2 TRAPPC8 RBM17 UBA3 INTS4 SRP72 PLRG1 WDR3 EXOSC6
RTCB RPS15 NOB1 DCLRE1B GINS3 MCM7 EEF1G ELP1 RPL15 RTTN ATF4 ZBTB35 RANGAP1 EIF4G2 SPRTN NUS1 RPL36 GTF2E1 UTP20 NSF GGTLC2 DDX11 SHQ1 TTC4 SNRNP70
SRSF11 GPN3 CNIH4 PSMC5 RPS28 NRBP1 UBA5 SRSF10 NDOR1 SRP14 SMG1 SNF8 NXF1 SMG6 EFTUD2 WTAP WNK1 EIF4E PGS1 TAF8 RNMT TRAPPC4 NVL POLD2 DARS1
EFL1 KAT8 ANAPC1 NPLOC4 BRAF NUP205 TUBA1C TTI1 MED1 SNRNP27 PSMD12 EIF3F CDCA5 METAP2 ACTR10 TICRR AFG2B ATP6V1E1 TSPYL5 RPP30 MDN1 DDOST RAC1 RIMBP3 DDX20
NLE1 PPIL4 CENPK SIN3A RPP14 BANP PPRC1 TTI2 SRFBP1 NCAPH PREB PES1 ANAPC4 ELL DCTN2 URI1 POLR2H METTL1 THG1L UBE2M TUBGCP5 PSMC6 HSPD1 KDM2A PHB1
TRAPPC5 NHP2 MAU2 KRI1 IPO13 RPL13 GPS1 VPS28 GAPDH TIMM44 PSMD2 DCTN3 INTS7 EXOSC2 INTS15 NDC80 MED7 CINP SKA3 FEN1 PPIL2 KRR1 ZNF830 COPE AFG2A
FARSA C19orf53 MRPL33 CCNH GNL3 TNPO3 MCMBP NAT10 GTF2H4 PSMG1 UPF1 SF3B6 MAD2L1 MED17 GTF3A NUP98 EP400 BOP1 FCF1 WDR70 METTL3 LARS1 CDT1 UQCRH CMTR1
ICE2 EIF1 SPRING1 PMF1 ZNHIT3 DDX42 AFG3L2 PRMT1 RMI1 GEMIN4 HMGCS1 ADAT2 POLR2F NFYC RPS24 RBBP4 CNOT3 ACTR1A NOP14 USP5 PPP1R2 MRPL57 GBF1 RPL7A TRAPPC11
GNL2 TBCC LCMT1 PPA1 EXOSC10 PRPF3 NDC1 RRN3 INTS14 NUBP1 DPH6 SRP9 MYBBP1A DDX59 RBM48 GTF2H1 CEP43 TARDBP RPS18 CPSF3 PPP1R10 MICOS10 POLD1 NAPA TSEN54
EIF4G1 EIF3M NAE1 TP53RK TOMM40 PMPCB RRP1 SMNDC1 PABPC1 THOC5 NDUFAB1 MRPL21 ANKRD20A2P RBBP6 RBM19 CHORDC1 MCM3AP RPS12 PPP2R3C TTK EXOSC7 MARS2 CTDP1 MED9 PSMC1
TPR LTV1 HSPE1 TRMT5 ILF2 YEATS2 ESF1 NAA20 TEX10 SMG5 TPT1 SEC61G FOXD4 FTSJ3 SPCS3 DNAJC11 MED18 NELFA SON ANAPC15 DOHH JAZF1 DDX18 PMPCA DHPS
EIF2B1 CSTF3 RPS3A PRPF4 PCF11 EFR3A ABCF1 RPAP2 MIS18BP1 NUDC PYROXD1 IPO11 MCM3 HAUS3 ZNF217 RIOK1 ELAC2 PPP1R7 MED26 RPLP1 TTF2 NMT1 HUS1 POLR3C CRKL
THOC3 STRIP1 TMED7 EIF3H TRA2B RCL1 RCOR1 CIAPIN1 UTP3 MPHOSPH10 PSMG2 WDR1 ZNF74 CEBPZ SGF29 PTPMT1 SRRM1 EXOSC4 TXNL4B U2SURP MED22 CCDC86 UFL1 RPAP1 UBA52
ATRIP ANAPC5 EIF2B4 BRF1 STXBP3 TOMM20 SRP68 GNB1L CDC73 KTI12 HAUS4 POLR1H RNASEH2A ZNF207 STX4 SYMPK STX5 ATP5F1B LSM5 FAM32A PDAP1 KIF14 FERMT2 SKIC8 MED6
EXOC3 TOP1 POTEG DPH1 DNAAF10 NDUFS5 WDR7 UTP18 FIP1L1 NHLRC2 CENPT RIOK2 DPH2 TMEM258 TFIP11 NUBP2 SMARCB1 SF3B1 FDXR ACTR8 EXOSC3 PNPT1 FBXO5 NSMCE3 HSCB
RPL23A ZNF574 ERCC2 RPS23 VPS13D UTP23 RPS21 SMC5 EIF6 H2BC11 LSM11 ITGAV CHMP7 TAF7 ALYREF NUCLEOLIN SMARCA4 SYS1 VMA12 ST20-MTHFS SUGP1 YBX1 HEATR3 UBAP1 HDAC3
ANKRD49 TTC1 NSMCE1 COPS2 SERBP1 MRPL4 TSEN2 ALG14 CDK2 NDUFS1 PCID2 RPS2 TIMM29 ACO2 ZC3H18 CEP131 PELO SNIP1 TARS2 MIS12 PAXBP1 DOLK HSP90B1 DDX51 RNPS1
CHMP4B CDK11A MRTO4 TRAIP KLF5 WDR33 CENPA RAD51 AAAS EEF1A1 DDX39B PSMC2 NFYB CACTIN ELP2 RNASEH2C POLR3E MOCS3 TIMM13 NUP155 PSMC4 ATP6V1C1 ARF4 ORC1 ZC3H8
MRPL18 SETD1A TAF1A CCNK TELO2 RPS7 RARS1 VARS2 CNOT1 HAUS8 NAA25 SEM1 DR1 EIF4B RPL6 ACIN1 ADAT3 RANBP2 CYB5R4 WDR46 RBM28 C9orf78 DNAJA3 CCDC174 CCT7
EWSR1 COA7 CYCS PAF1 VHL SKP1 SMC6 SPATA31A6 NIPBL MVK DDX5 IREB2 SNAPC4 BAP1 MTPAP DICER1 FXN DHX36 ODR4 MYBL2 DDX19A HYPK CUL3 MRPL43 POP1
CHMP5 GLE1 BUB1 HSPE1-MOB4 SREBF1 MRPL45 DDX27 ALG1L1P URM1 RPL28 NUP160 CYC1 RICTOR UTP25 SURF6 DTYMK PPP2R2A UBE2L3 ANLN DENR ATP5ME TERF2 IPO5 ZNF559 EXOC4
GTF2H3 NOL12 BDP1 OR4F4 NOLC1 NDUFA6 PGAM1 HMGN2 EARS2 SRF ATP5F1D DSN1 MRPS22 UQCRFS1 SLC35B1 USP8 NOL8 ADNP LRPPRC SPDL1 TUBGCP6 IPO9 PTCD3 PHAX NCAPD2
SMCHD1 YEATS4 PCBP1 RGPD6 GTF2H2C UQCRC2 OSTC INTS13 TSG101 VEZT NOL7 NRF1 DDX23 RPS5 GGT1 PPP1R11 DDX21 SAMM50 CDC40 MEPCE ANAPC13 TBL3 MED10 TADA2A CRLS1
TADA2B EIF2B5 AASDHPPT NOC2L TIMM9 TADA3 ARPC4 EMC3 CCAR1 SEC16A VPS18 MLST8 H2BC14 MED19 STAT5A CCNB1 YAE1 CHCHD1 RPN2 MRPL10 COG3 SKP2 SPCS2 GMPPB RFC4
ZNHIT6 NUP214 NUP107 SART1 PWP1 GTF3C4 TIPIN GOSR2 SETD2 UBE2N SFSWAP INTS8 LARS2 NUP62 EIF5A PI4KA SKA1 UFSP2 GTF2F2 AP2M1 RBAK-RBAKDN NUP88 TUBGCP3 HAMP RARS2
XRCC5 BCAS2 ATP5MF VPS33A SDAD1 UTP11 TUBA1B RTRAF PPIH TADA1 NOTCH2NLA NDUFA8 LRRC37A3 GFER TAF1B AP2S1 TGS1 RPL30 KCMF1 SEC63 POGZ METAP1 STIL AARS2 POLR3D
ATL2 EXOC8 RPP38 RAD51D AGAP6 SUMO2 ATP6V1H FAM25G PPP1CB THOC1 TPRKB RBBP8 TERF1 YRDC H2BC13 GLRX3 DPH5 TACC3 HNRNPL COQ4 HJURP RIC1 ACTG1 MRPL41 KAT5
LCE1C HSPA14 SARS2 CTU2 NUP153 HEMK2 CIT WRAP73 RPF1 SAMD4B ISG20L2 IFITM3 MAP2K1 CUL1 PPARGC1B NELFCD TAF5L THAP12 SRCAP VPS41 ZNF236 DCTN4 PDPK1 PYM1 C1D
NAF1 BCLAF1 ZNF676 DNMT1 YAP1 E4F1 NDUFB6 GTF3C5 BRD2 NOP9 MRPS6 ZNG1B MRPS14 BORA GTF3C2 TCERG1 MRPL34 RNF4 YJU2B MRPS24 XRCC3 RPL36AL NDUFB8 CCDC9 RTF1
PTK2 UBR5 STX18 MAD2L2 DIS3 PKM WDR4 OR5K2 SUCO NUDCD3 GEMIN7 TNPO1 USP39 PFDN1 CADM4 HSF1 RPS27 PSME1 PTBP1 LSM10 HMGCR ORC4 TEN1 ATP5F1E LINC03124
DOLPP1 ZNF254 PSMB1 FNTB COX7C DCTN1 MRGBP MAT2A INTS10 KLHL22 KRT10 KDM8 ARPC3 TSFM GTF2A1 NUCB1 EEF1B2 ZNF492 MRPL53 ZBTB17 EIF2S2 MRPL32 MRPL12 PRORP EXOSC1
MRPS21 PTDSS1 POP4 DDX6 DDX24 CMPK1 OR7A10 GAK TBCE IDH3A MRPL16 FMC1-LUC7L2 UPF3A TIPRL MRPS23 GOLGA6A AKIRIN2 KANSL2 ITGB7 SMARCE1 CNN2 COX5B PTAR1 ZWINT GTF3C6
SUPT4H1 POU5F1B MRPS34 HARS2 OTOP1 NDUFAF8 PSMD8 CENPL CPSF6 KMT2D ARMC5 SNRPA CHTF8 VMP1 MRPS7 HGS TICAM2 RAB6A RPL17-C18orf32 TXNRD1 NDE1 RPRD1B GALP PRDM10 GJA3
DDX1 CTC1 SEC61B RRP15 MRPL15 H2AZ1 GET3 FNTA HNRNPU GFM1 TCOF1 INS EXOC2 SAP130 CNOT9 MRPL14 NOL11 TAF6L H2BC4 ACTR1B MVD DIMT1 TUBD1 MED20 CFAP20
DNAJC8 DHX16 EPN3 KLC2 EEF2KMT CCP110 RPAP3 SLC25A28 ZNF284 ANKRD36 TLN1 ISCA2 PPP4R2 UNC45A MRPL39 OR1E2 USE1 CREBBP RNF14 ATP5PB INTS2 RPSA LENG8 ACTR3 KEAP1
TMED2 ZCRB1 PSTK ILK FAM86B1 GTF2F1 GCN1 RNF40 CFD THAP11 DGCR8 ZNF253 KRTAP4-2 JMJD6 MRPL54 VPS37A MRPS27 KANSL1 THAP7 TEDC1 USP10 IFITM2 SNUPN STARD7 GTF2H2
GARIN5A WSCD2 SLC25A26 EXOC5 PRPF40A NDUFB3 UQCRC1 OR11H1 TAF12 ITGB5 DDX46 TEDC2 IFT70A GADD45GIP1 TRIT1 PPY PIK3R4 ORC3 PPAN-P2RY11 TSLIG1 COX17 NDUFA2 ZW10 ARHGEF7 CAB39
MRPL27 YY1 ARPC2 EXOSC9 KRTAP5-7 FARS2 MED27 OST4 NPM1 OR2T3 CENPH USF2 PPIL1 MED15 EAF1 EIF5B UBC TSLIG3B PFDN4 CFL1 MRPL49 ZNF335 NDUFB4 NDUFA11 TRIP6
SEPSECS NBPF3 RHEB ZNF622 NUP35 ZNF407 ORC5 EXOC7 CENPC AHCY RNF20 PDCD5 KDSR BCS1L TIMM22 OR1J4 OGFR AATF MRPS10 DDX52 POT1 E2F6 PRODH2 SMG7 ZSCAN20
TRMT61A RNASEH2B ARRB1 YTHDC1 NDUFB10 PIAS1 MRPL28 MRPS9 CSNK1A1 NFRKB HOXD13 BRCA2 DHX38 URB2 NDUFA10 GABPA SLC25A3 UFC1 MRPL20 OR1D2 PCYT1A BUD13 NSUN4 KCNC3 MYADM
NR2C2AP SSBP1 GABPB1 MRPS11 ANAPC10 TFB2M SRP19 EMC1 PNO1 MRPL38 RRP9 MIIP SLC7A8 NUP37 CEP192 ZFP90 PC HECTD1 RPL34 BARD1 ADAR NPAT DNAJC9 PET117 TNNT2
PARN VPS51 MYO1H SRRM2 PLA2G10 TAF1D ZNF442 TMED8 NGDN COG2 KAT2A INO80 CCDC78 CBX1 USP37 PRRC2A GSTT2B REXO2 MRPL55 SEC62 MRPS16 SLC9B1 EIF3L RPL29 MRPS5
OR7D4 OR1J1 RNF8 RCC1L CRIPTO DPY19L2 SUGT1 TUBE1 DDRGK1 MRPL13 ZNG1C THOC6 TSEN34 COASY ANKS6 NUP42 EXOC1 NDUFB2 BNIP1 EMC7 ACHE ATXN7L3 OR2A1 H2AC4 SPDYE1
GTF3C1 NDUFB9 NDUFB7 DDA1 MRPS12 SRRT MRPS25 QRSL1 CMKLR1 ATP5F1C FAM133B TUBB8 TIAL1 COX5A MICOS13 DOCK7 ELOA3BP COX4I1 SLC25A10 MRPL17 PARS2 MRPL9 OR6F1 MCRS1 NUMA1
SLC1A5 KATNB1 ZNF763 STRAP IYD SETDB1 H3-3A PNKP COX10 ICE1 JAK1 CENPP NAGLU NDUFS7 BTF3 CXCL14 H2AC20 SRPRB C1QBP NOPCHAP1 LAMTOR2 POLG2 CBLL1 COG1 CWF19L2
UTP6 EIF3J DSCR4 PRP4K NEMF DROSHA SNRNP48 TFDP1 PFDN5 PALB2 PNN COA6 KLHL11 TIMM23 STN1 NKAPD1 VRK1 ZZZ3 GATC KRTAP9-4 ATP5F1A TRMT6 DPM2 ATP6V1D TTC7A
TAF4 RAD51C CHGA C1QTNF4 AAMP ACTR5 UBE2D3 BRCA1 MRPS2 H2BC6 SPTLC1 GSDMA TMEM184A PRPF18 CAP1 ZNG1E PSMD9 SRSF6 RPL7L1 TRIR PKN2 NOP53 OR7A17 SLC39A10 INTS12
ZC3H10 NCKAP1 UBE2S TWNK SDHAF2 PXN OLFML3 CEACAM6 RPE MRPL23 MRPS18B UBE2C ERCC3 MPHOSPH6 WBP1L MRPL2 LIN9 TBP SGSM2 C16orf86 MXRA7 RUMY2 RPL41 SSBP3 MED21
USP7 GRB2 PPP5C CDC26 LRRC37B HNRNPA1L2 RGP1 H2AX PSG8 DAP3 CPAP MRE11 SLC35G6 H2AC12 BRAT1 MRPL40 NDUFAF7 ZDHHC7 ASH2L SET PPM1E DDX19B VPS72 CCND1 NPEPPS
RPS19BP1 OR8D1 ZNF468 SDC1 KNL1 MRPS18A OR2T5 POLRMT CLSPN HIRA PDCD7 NFYA COX15 LIMS1 XPOT MANF TEAD3 COA5 SDHC SYT1 H3C13 CDCA3 RHOQ RFFL CHMP1A
EDAR ASCC2 GDA PI4KB CPAMD8 TMSB10 MRM2 RBM33 ARF6 CTBP2 RARRES2 CCDC77 PARD6B MRPS26 WDR83 CCDC137 CD2BP2 ARFRP1 ZC3H13 ACACA RAD1 STK11 KIF2A UBXN4 SINHCAF
GREM2 SNRPB2 ZCCHC9 FBLIM1 NELFE MRPL36 PPP6R3 PHF12 C8orf44 YPEL1 WDR36 CWC27 RNF168 RAB10 MTG2 MED28 SPDYE2 H3-3B FDPS GTF2I H2BC3 MTERF4 ZNF593 CUL2 SP2
DDTL PSD4 MAEA MRPS35 MAPKAP1 729574 ZFP57 ETFB H2AC13 SUDS3 CLPB BTBD9 CCNC GTF3C3 PDE12 DNAAF5 HMGB1 NSMCE2 MATR3 MAPRE1 NSD1 TUBB4B KPNA6 C12orf76 MRPL37
XRN1 SARNP WDR86 MRPL51 HAPSTR1 FRG2 AURKAIP1 BAK1 ARMC6 NPIPA5 IRS2 LIN52 RDH8 SLC39A5 UNC50 COX6C MTRNR2L6 NUP54 TRNAU1AP STON1-GTF2A1L CCDC59 YPEL5 SNRNP40 MRPL50 OXA1L
ARGLU1 KCNJ4 CCDC106 EED CFAP410 TUBA1A NDUFAF3 RNH1 SERF2 MTRNR2L8 SYT5 LSM12 SUZ12 SRPRA COG7 TFB1M MRPL35 FASTKD5 COX16 TFRC SLC7A5 PDE4DIP DHFR2 CAND1 GET1
ARHGEF5 REV3L LARP1 SUPT20H CYFIP1 TMT1A MOB4 ELOC GAR1 GRAMD1A HNF1B CXXC1 NDUFS8 ZNF382 CHLSN BHMT2 NSMCE4A CCDC12 ZNF24 PAXIP1 TFAM HNRNPR OR2T29 RASA4 CCDC43
KLHL12 FLT3LG CTAGE9 COG4 DLG1 PTCD1 ELOF1 IPO4 METTL17 NPB GRSF1 CARM1 ATP5PO ZDHHC17 NAA30 MED25 DDX28 PTMA PPIA SUPT7L SLC16A5 WDR73 PARVA POLR1G MRPL24
RREB1 NDUFS2 PA2G4 WDR24 FLII VPS36 SEPTIN9 MAX SGPP1 RPS10 CEP68 SNAP29 KIF20B RIPK1 LYZL4 CFDP1 DNAJA1 CCDC159 STAMBP NBEAL1 TUBB1 PGPEP1 ENO1 TEFM NDUFV1
UQCRB CCNL2 HNRNPCL1 LIG3 ZNF317 EGLN2 SOX9 EP300 FKBPL TAF3 CDRT15P3 FOXRED1 EPOP TPI1 FRG1 RPL35A ZNF577 DIDO1 MRPL22 KIF20A HCRTR1 GEMIN2 PPP1R15B PSME3 TSC22D2
RMI2 CEPT1 SALL4 ZFP69B RNF5 CYS1 GOLGA8K SSB SCRT1 DMRTA2 DHFR SCARF2 CEP135 DNAJB6 MRPL47 SDF2L1 ARL4D RAC3 GPX4 MRPL44 COQ5 RRP36 PAGR1 FOXD4L6 TOR2A
ZNF816-ZNF321P NDUFC2 CENPS

Screen: Cell-essential genes in OV-90
To identify gene hits at an FDR < 0.05, ORCS estimated FDRs for the CERES Avana dataset using customized gold-standard positive and negative sets of genes. The custom positive set included genes essential in at least 90% of cell lines in both the CERES Avana dataset (PMID:29083409) and the 10 lines included in Bertomeu et al. (PMID:29038160). The custom negative set included genes essential in zero cell lines from one of the two datasets and in <=10% of the other dataset.
Cells: OV-90 (Ovary Adenocarcinoma Cell Line)
Setup: Timecourse, 21 Days
Phenotype: cell proliferation
